# LJP007 MCF7 24H-SB-525334-0.12

Organism: Homo sapiens
Source: Enrichr library LINCS L1000 Chem Pert
Set type: genes differentially expressed after treatment with a drug or compound
Resource: https://clue.io/

Up-regulated or higher (31):
CD24, SLC38A1, RPS11, PROM1, CD69, IGHM, AKR1C1, CCN2, IGFBP1, ADH1B, SYNGR1, ACTR2, FOLR1, SUPV3L1, PIK3R1, BAX, EZR, BTBD3, TMEM47, CDH1, NEAT1, SPINK2, RCAN1, AGR2, CAPN1,
LRRC17, CD9, TNC, AKR1C2, RBP4, AKR1B1

Down-regulated or lower (41):
BIK KYNU MSMB SLC1A1 HILPDA ZNF395 PAPSS2 PRKCD LYZ PTPRN2 CALML3 SOBP IGFBP2 SCGB2A1 RAB20 VDAC1 MNDA KDM3A IPO13 RNASE6 NTRK2 TM9SF3 PBX3 S100A8 CST3
KCTD12 RGS5 RNASE1 ADM ALOX5AP GJA1 IFI27 MLLT11 PIGB RNF128 MXI1 DIPK1A CD93 AKR1B10 SPINK1 PMM2
